Gene list: Genes Up-Regulated In Expression In Cortex Of 5 Mon R6/2 HD Mice GSE26317
Species: Homo sapiens
Database: Enrichr library HDSigDB Human 2021
Study: GSE26317
Set type: gene signatures collected for Huntington's disease research
Resource: https://www.hdinhd.org/

Genes (197):
ACIN1, PMM2, OAS1, KRI1, CEMIP2, DGKA, ITCH, IFI27L1, SIRAL2, SLC6A15, WRAP73, MANEAL, IFITM1, CCAR1, ZC3HC1, NAE1, GLRA2, RBFOX2, ARMCX5-GPRASP2, ZNF184, MECP2, RGMB, USP18, MINDY1, IFIT3,
INPP1, ARMC8, HSP90AB1, BDH2, CRYBB3, XPA, CD200, LGALS3, PRDM2, VPS51, DDX46, DNAJC12, MRPS31, PPIL1, FOXF1, GBP4, N4BP2L1, ATP6AP2, SEC61A2, NIF3L1, HOXB13, SMOC1, DYNC1I1, CD274, EN2,
RNF213, HOXD8, KIF1B, CCDC126, TRAK2, SLFN12, SGK3, MIX23, RFC3, ACOT2, ARFIP2, SLC35E3, HPGD, MARCKS, HMCES, SAMD14, LGALS8, DDX17, HOXD9, CDKN2B, TOP2A, TRMT2B, RAB9B, BMI1, ADCY3,
RHOJ, HOXA7, ATF2, BARX1, MAU2, PELI3, GPX8, PRR11, HDAC1, IFI27L2, KIF1A, UQCC1, POLR1A, MOK, IAH1, PSIP1, RAB32, VAX2, C8orf44-SGK3, GRN, DTX3L, ZMPSTE24, CDKN2A, GALE, BAX,
MSX1, ANKFY1, HOXB5, USP11, NOPCHAP1, GBP7, CBX8, IRF9, CC2D1A, PAFAH1B3, STRIP1, EMD, KCNE5, ZNF212, TTC3, CPNE6, USP41P, WRNIP1, BST2, PKD2, GPRASP2, ACOT1, ONECUT2, RIT2, ECHDC2,
SFMBT2, IFITM2, COMMD3-BMI1, NQO1, FAF1, IRX3, FLOT1, HIRA, EPHA5, CSNK1D, PPM1G, HOXB2, IFITM3, ACOT7, LYPLA1, ZC3HAV1, DLX2, CR1, IGF2BP3, FKBP14, OR51T1, ZFX, ERCC3, CREBBP, UBE2E3,
HOXC6, ZNF691, SCRN1, CAPSL, PRPSAP1, RNF14, RSAD2, CLCC1, RSPO3, IFI27, SAMD9L, FHL1, SHOX2, IRX5, NFYA, HEXIM1, F2R, REM2, IZUMO1R, IL17RD, STMN2, ABCA7, DCT, ASL, EIF2AK2,
STAT1, TPRG1L, HSP90AB3P, TWIST1, IRGM, FBL, SCART1, PDS5B, NEU3, DMRT3, GNG4, PALLD, STARD7, TPM3, SLC35A5, TAL1, MAP1B, APOD, SLFN12L, MEIS1, CR1L, PDLIM7
